Glycidol
Homo sapiens, Enrichr library LINCS L1000 Chem Pert Consensus Sigs

Set type: genes differentially expressed after treatment with a drug or compound
Resource: https://maayanlab.cloud/sigcom-lincs/#/Download

Up-regulated or higher (248):
ABCG2, ACE2, ACKR3, ACTA2, ADD3, ADGRG6, ADH1B, ADIRF, AKAP12, AKAP7, ANXA5, AOC1, APOLD1, AREG, ASPA, ATP6AP2, BHLHE41, BLNK, BTG1, C2CD5, C3, C7, CASP2, CCDC69, CCN2,
CD163, CD38, CD93, CDH1, CEACAM5, CEACAM6, CFD, CFI, CHPT1, CLIC4, CP, CPS1, CRK, CSGALNACT1, CUTC, CXCL12, CYBA, CYBB, CYP4B1, DCPH1, DDX60, DIAPH2, DLD, DTX4, E2F2,
EDN3, EDNRB, EIF2S3, EIF5A, ELK3, ENPEP, ENPP4, EPCAM, ERAP2, ERG, ESF1, ESR1, ETFDH, ETV5, F13A1, FABP4, FAM107A, FBP1, FKBP1B, FMO1, FMO2, FMO3, FOXO1, FTO, FXYD2,
GATM, GBP1, GCH1, GJA1, GLDC, GPD1L, GPRC5A, GPRC5B, GPX3, GRAMD1C, GSTK1, GUCY1A1, HBB, HELLS, HERC5, HEY2, HNRNPL, IFI16, IFI27, IFI44L, IFI6, IFIT1, IFIT3, IFITM1, IGF1,
IGLL1, IL20RA, IL33, INAVA, INSR, IRAK1, ISG15, JADE2, JCHAIN, KANK2, KCTD12, KLF2, KRT13, KRT19, LAMC1, LGMN, LMO2, LRIG1, LXN, LY6E, LY6H, LY75, LYN, LYPLA1, MAFB,
MARCKS, MATN2, MBP, MCAM, MCM4, MECOM, MFAP5, MGP, MGST2, MPPED2, MS4A4A, MSLN, MTMR11, MX1, MX2, MYBPC1, MYOM2, MZB1, NUTF2, OAS1, OAS3, OLFML3, OPHN1, OSTF1, PABPC4,
PAK1, PBX1, PCNA, PDLIM3, PDZK1, PEBP1, PGAM1, PHF11, PIK3C2B, PIP5K1B, PLAAT3, PLAAT4, PLAC8, PLAT, PLLP, PLN, PLPP1, PNMA2, PODXL, POU2AF1, PPP1CC, PPP1R16B, PRDX2, PRDX4, PRKDC,
PROM1, PSCA, PTEN, PUDP, RAPGEF2, RARRES1, RBBP5, RBBP8, RBM34, RBM47, RCAN1, RGS5, RRAD, RSAD2, S100P, SCGB1D2, SCGB2A1, SCGB2A2, SCNN1A, SCPEP1, SELENOP, SERPINA1, SERPINA5, SERPINB1, SERPINB5,
SERPINB9, SFRP1, SLC2A5, SLC30A1, SLC39A8, SLC6A14, SLPI, SMC1A, SNCA, SPAG4, SPARCL1, SPINK1, STAT1, STK24, STOM, TAP1, TCL1A, TCN1, TENT5C, TFF1, TFPI, TGFBR3, TIMM17B, TIMP4, TMEM243,
TMEM255A, TMOD1, TMT1A, TNFAIP6, TNFSF10, TNNC1, TNS3, TOMM20, TPPP3, TRIM22, TSC22D3, TSPAN13, TUBB6, TYMS, VAMP8, VAV3, VCAN, VLDLR, VPREB1, VPS28, ZBTB16, ZC3HAV1, ZMAT3

Down-regulated or lower (241):
ABCC1, ABCC3, ABI2, ACAP1, ACVR1, ADGRE1, ADK, AGO3, ANGPT1, ANKRD27, ANPEP, APOC1, ASNS, ATP11B, BANF1, BCL2A1, BEX3, BIN2, BMP2, BSG, CADM1, CAMK2N1, CARMIL1, CBS, CCL20,
CCNB2, CCR7, CD177, CD1C, CD3D, CD55, CD83, CD8A, CD9, CDH2, CEBPG, CEMIP, CGGBP1, CHAC1, CHI3L1, CHIT1, CHMP4A, CITED2, CKB, CLASRP, COBLL1, COCH, COL1A2, COL2A1, COL4A5,
COL8A2, COMT, CSNK1A1, CXCL13, DAB2, DCT, DDX3Y, DERA, DHCR24, DLK1, DNAJC6, DNM1L, DUSP2, EAPP, EIF4EBP1, ELL2, ENO2, ERBB4, ESYT1, ETHE1, EXT1, EYA1, FADS2, FAM193B, FASTKD1,
FBN1, FBN2, FBXL7, FHOD3, FLNA, FLRT3, FPR3, FSCN1, FST, G3BP1, G6PD, GABBR1, GABRE, GAL, GGA1, GGCT, GLS, GNA13, GOLT1B, GSE1, GSTM3, HACD3, HBD, HDC, HMG20B,
HOXB13, HSD17B6, HSPA8, HSPB6, HTRA1, ID2, IGFBP2, IGFBP5, IGSF3, IKBKE, IL2RB, IL2RG, ITPR1, JUNB, KCNMA1, KCNN4, KDELR3, KDM5D, KIF1B, KIF5C, L1CAM, LCN2, LCP1, LGALS1, LGALSL,
LIMA1, LRRN3, LSS, LTBP1, LTBP2, LTBP3, MAD1L1, MAPK1, MDFIC, MED15, MEIS2, MFSD12, MICAL2, MICAL3, MICALL1, MICALL2, MMP12, MMP2, MMP3, MRPL35, NAV2, NBPF10, NDFIP1, NDP, NELL2,
NFIC, NNAT, NPY, NXPE4, PCP4, PDE8A, PDGFC, PDIA5, PDLIM4, PDLIM7, PEG10, PFN2, PIEZO1, PIH1D1, PIP5K1A, PLAU, PLCXD1, PLD3, PLXNA1, PMP22, PNKP, POLR2L, PRG2, PRKCA, PSMB2,
PTOV1, PTRH2, PXDC1, RAI14, RANBP1, RELN, ROBO1, RPL10, RPS6KA2, RTN1, SC5D, SCARB2, SDC2, SEMA4C, SERPINE2, SFN, SHB, SIRT3, SLC12A2, SLC16A1, SLC38A1, SLC7A11, SNAP25, SNED1, SNRNP70,
SNX7, SOAT1, SPART, SPOCK1, SPTSSA, SRSF1, SSBP3, ST3GAL5, ST6GALNAC5, STAC, STMN2, SUPV3L1, SYT1, TAGLN3, TCEAL9, TFDP2, TIMM22, TLK2, TNC, TNFAIP1, TNFRSF11B, TNFRSF12A, TNFRSF25, TPSAB1, TPSB2,
TRAPPC3, TRIB3, TSPAN4, TSPO, TUBB2A, TXNDC9, UFD1, VPS72, WFDC1, WIPF1, WNT5A, WNT5B, ZC3H12A, ZNF117, ZNF248, ZNF586
